trichostatin A-6493
Homo sapiens, Harmonizome dataset CMAP Signatures of Differentially Expressed Genes for Small Molecules

Set type: small molecule perturbation
Association: gene-small molecule associations by differential expression of gene following small molecule perturbation
Measurement: gene expression by microarray

Increased expression (99):
FAM13A, RALGPS1, SIRT4, CRISPLD2, SORBS1, CAVIN1, CLGN, NME5, PPM1E, NPC1, KIF21B, HEY1, CA5B, RUNDC3B, SYT11, IFIT1, RAB11FIP1, FYN, DNAJC6, KIF5C, RPS6KA5, TBXA2R, SERPINB5, TUFT1, AAMDC,
SLC30A3, ACSBG1, SIPA1, CXCR4, PMEL, INSIG1, GLDC, ANGPTL4, FKBP1B, EFNB3, GRK5, LMCD1, LIMA1, CYP46A1, SLC17A7, SH3GL3, KIAA0513, ADD3, HOXA1, DNAJC12, TENT5C, TXNIP, TUBA4A, ST3GAL5, CDKN2D,
OTULINL, AHNAK2, STXBP1, SERPINI1, GLRX, SERPINB9, ZNF778, RND1, SAT1, SHFL, NUDT11, DPYSL4, PI4K2A, CEP112, PIK3CD, CYLD, RGL1, BAIAP3, ADM, ASAP3, WDR47, EPOR, RAI2, RGCC, NRTN,
SYNE3, MMD, CXADR, PKNOX2, AGFG2, MAPRE2, ZCCHC24, EFNA3, TRIM2, ZNF204P, RPL3L, RGS2, TNFSF9, GEM, PRPH, NXN, CORO1A, SELENOP, GTF2B, DHRS2, ARMCX2, ITPR1, FSCN1, CDKN1C

Decreased expression (99):
- CCND1 (cyclin D1)
- DKK1 (dickkopf Wnt signaling pathway inhibitor 1)
- RBM15B (RNA binding motif protein 15B)
- DTWD1 (DTW motif tRNA-uridine aminocarboxypropyltransferase 1)
- SMG9 (SMG9 nonsense mediated mRNA decay factor)
- KEAP1 (kelch like ECH associated protein 1)
- GTF2I (general transcription factor IIi)
- MCM9 (minichromosome maintenance 9 homologous recombination repair factor)
- MSL1 (MSL complex subunit 1)
- IRX5 (iroquois homeobox 5)
- INHBB (inhibin subunit beta B)
- INPPL1 (inositol polyphosphate phosphatase like 1)
- GLI3 (GLI family zinc finger 3)
- TLCD3A (TLC domain containing 3A)
- MEPCE (methylphosphate capping enzyme)
- ZNF282 (zinc finger protein 282)
- DDX6 (DEAD-box helicase 6)
- ADGRA3 (adhesion G protein-coupled receptor A3)
- SLC6A14 (solute carrier family 6 member 14)
- AP5S1 (adaptor related protein complex 5 subunit sigma 1)
- NPY1R (neuropeptide Y receptor Y1)
- BRINP3 (BMP/retinoic acid inducible neural specific 3)
- CBFA2T3 (CBFA2/RUNX1 partner transcriptional co-repressor 3)
- UBXN8 (UBX domain protein 8)
- MTHFS (methenyltetrahydrofolate synthetase)
- SLC29A2 (solute carrier family 29 member 2)
- ESRP2 (epithelial splicing regulatory protein 2)
- TRIM16 (tripartite motif containing 16)
- ADRA2C (adrenoceptor alpha 2C)
- FAIM (Fas apoptotic inhibitory molecule)
- KCNN4 (potassium calcium-activated channel subfamily N member 4)
- ZNF692 (zinc finger protein 692)
- CTCF (CCCTC-binding factor)
- P2RY6 (pyrimidinergic receptor P2Y6)
- EOGT (EGF domain specific O-linked N-acetylglucosamine transferase)
- IL15RA (interleukin 15 receptor subunit alpha)
- BCAR3 (BCAR3 adaptor protein, NSP family member)
- MPPED2 (metallophosphoesterase domain containing 2)
- NHEJ1 (non-homologous end joining factor 1)
- ZIC1 (Zic family zinc finger 1)
- NRIP1 (nuclear receptor interacting protein 1)
- WDR74 (WD repeat domain 74)
- ARHGEF16 (Rho guanine nucleotide exchange factor 16)
- CYREN (cell cycle regulator of NHEJ)
- PCNT (pericentrin)
- COA7 (cytochrome c oxidase assembly factor 7)
- GATA3 (GATA binding protein 3)
- BANP (BTG3 associated nuclear protein)
- TRIB3 (tribbles pseudokinase 3)
- YAP1 (Yes1 associated transcriptional regulator)
- TGIF1 (TGFB induced factor homeobox 1)
- SFMBT1 (Scm like with four mbt domains 1)
- SREK1 (splicing regulatory glutamic acid and lysine rich protein 1)
- INPP5E (inositol polyphosphate-5-phosphatase E)
- CALHM2 (calcium homeostasis modulator family member 2)
- SENP6 (SUMO specific peptidase 6)
- CDT1 (chromatin licensing and DNA replication factor 1)
- METTL8 (methyltransferase 8, tRNA N3-cytidine)
- TRIM8 (tripartite motif containing 8)
- TRPS1 (transcriptional repressor GATA binding 1)
- ADNP (activity dependent neuroprotector homeobox)
- SPHK1 (sphingosine kinase 1)
- URGCP (upregulator of cell proliferation)
- GABPB1 (GA binding protein transcription factor subunit beta 1)
- RASGRP1 (RAS guanyl releasing protein 1)
- POGK (pogo transposable element derived with KRAB domain)
- XBP1 (X-box binding protein 1)
- STC2 (stanniocalcin 2)
- COIL (coilin)
- RCOR3 (REST corepressor 3)
- TLE5 (TLE family member 5, transcriptional modulator)
- TSSC4 (tumor suppressing subtransferable candidate 4)
- NR1H3 (nuclear receptor subfamily 1 group H member 3)
- LTBR (lymphotoxin beta receptor)
- HMGXB4 (HMG-box containing 4)
- EGR3 (early growth response 3)
- HOXC11 (homeobox C11)
- NUAK1 (NUAK family kinase 1)
- MICALL1 (MICAL like 1)
- ZHX2 (zinc fingers and homeoboxes 2)
- TOE1 (target of EGR1, exonuclease)
- MYC (MYC proto-oncogene, bHLH transcription factor)
- FJX1 (four-jointed box kinase 1)
- ACKR3 (atypical chemokine receptor 3)
- CTDSP1 (CTD small phosphatase 1)
- NR2F2 (nuclear receptor subfamily 2 group F member 2)
- MYD88 (MYD88 innate immune signal transduction adaptor)
- SMYD5 (SMYD family member 5)
- LY6G5C (lymphocyte antigen 6 family member G5C)
- CYP26A1 (cytochrome P450 family 26 subfamily A member 1)
- IRS1 (insulin receptor substrate 1)
- EFNA1 (ephrin A1)
- LUC7L2 (LUC7 like 2, pre-mRNA splicing factor)
- YARS2 (tyrosyl-tRNA synthetase 2)
- NSD1 (nuclear receptor binding SET domain protein 1)
- TSKU (tsukushi, small leucine rich proteoglycan)
- VPS54 (VPS54 subunit of GARP complex)
- CAMKMT (calmodulin-lysine N-methyltransferase)
- FOXA1 (forkhead box A1)
